Gene list: ELAVL2
Species: Homo sapiens
Database: Harmonizome dataset CM4AI KOLF21J CRISPRi Gene Perturbation Atlas
Description: ELAV like neuron-specific RNA binding protein 2. The protein encoded by this gene is a neural-specific RNA-binding protein that is known to bind to several 3' UTRs, including its own and also that of FOS and ID. The encoded protein may recognize a GAAA motif in the RNA. Three transcript variants encoding two different isoforms have been found for this gene. [provided by RefSeq, Jan 2010] (NCBI Entrez Gene Database, 1993)
Set type: gene perturbation
Association: gene-gene perturbation associations by differential expression of gene A following perturbation of gene B
Measurement: gene expression by RNA-seq

Increased expression (235):
C19orf38, SHD, LONRF2, LGR5, EXOC3L4, GNRHR, CLDN23, PLB1, ACOT12, GJD2, TBX6, SIM2, TMEM235, RFPL2, NRROS, B3GALT2, HCST, MGARP, C9orf153, LCN12, CORO6, RBM44, FGF4, GPR85, CYGB,
FXYD3, KRTAP13-4, CD3G, DEFB123, NLRP1, NR4A2, NR4A3, OR10AG1, MYO16, TMC3, OR2D2, SPHK1, GYS2, MYL7, NMUR1, RTP1, MYOZ1, SIX3, LRRC8E, SLC26A3, SLC46A2, SPINK2, SCGB3A1, TAS2R31, ATP13A4,
CNTNAP4, SACK1A, ZNF492, USH1G, TMPRSS11F, TMPRSS11E, GPR75, ZNF285, ABCC3, CD6, SBK2, ARHGDIB, PCDHB14, PCDHB11, OLIG2, ASB14, ASB12, LIX1, MFAP5, CC2D2B, GPR26, GPR22, GFAP, CALCA, KCNJ8,
C5orf58, CCNB3, LIX1L, SLC25A41, SH2D6, FCGBP, CCL5, FAM43B, SLC23A3, LGSN, KLHL1, SLC11A1, EVPLL, BCO1, GRIN3A, TERB1, GARIN6, TMEM225B, PRR35, AJM1, NPFFR1, C11orf96, AQP4, CYP2C18, LORICRIN,
LRRIQ3, CCN5, KLF5, F2RL2, EPHA5, CLEC9A, GDPD3, RIN1, PCDHAC2, GNG14, ZBTB7B, FKBP1C, FBXO15, CCDC170, LY6S, GPR150, EFCAB12, VAV1, GPR61, H4C14, LOC124902436, NCR3, DPH1, PNMA6F, IGSF10,
DMRTB1, GPR12, LANCL3, NOS3, FGF16, PATE2, LMNTD2, PDF, CHRM4, ROM1, PSORS1C1, ACSL5, LRRC38, IMPG2, KCNK10, OPN1SW, PPP1R3C, PADI4, TGM1, TMPRSS12, ZNF441, SPRR2F, BATF2, KMO, PCDHGB6,
PCDHGB7, PDCL2, GNGT2, SLA2, MRLN, H1-6, ANGPTL8, TP53AIP1, ZNF366, GP1BA, C3AR1, ZMYND15, TMOD1, SULT1B1, CPZ, TBPL2, NPIPB15, RGSL1, MOK, VPS18, REC114, VPS25, REPS2, C16orf96, RPRML,
RTTN, MCPH1, WWP1, CSMD1, BOC, C1orf174, PDE9A, BRSK2, TTC13, AP3M1, NAA30, SPATA32, ELMO3, ASPM, SBF2, SPAG17, CDK1, FAM162B, JUN, KIRREL2, ZEB1, RIPK4, HHIPL1, PRSS35, TRIM65,
PCDHB5, MAN1A2, LATS1, GAL3ST3, AK1, TP53TG5, HTR6, C3orf49, IGSF21, COG6, SERPINI2, CFAP144, MTRR, TM9SF3, NEXN, DCAF17, TRAPPC6A, PLEKHG6, EPHB2, RWDD3, CUEDC2, LMBRD1, CCDC167, ADGRV1, LARP4,
DRAM2, CREBBP, RBM6, RDH5, CWC15, ODAD2, SUMO3, EXOSC10, CIAO2B, SERINC1

Decreased expression (89):
NPB, LIPG, TMSB15C, TTYH2, TCP11L2, LPAR6, BTN3A1, GREB1L, SOX6, FAM24B, THAP10, AGBL1, ANGPTL7, NUDT5, KCNK13, ERMARD, ADH6, ADAMTS18, IBA57, STAB2, HJV, ATP10B, INPP1, GPRASP3, DUSP13B,
GPR82, C1QTNF7, MUC19, PCDHA1, CD248, OXSM, FCER1G, SDS, BBOX1, ERH, LSMEM2, IL12RB2, NUP210L, NEFL, DNHD1, GPR161, METAP2, ENKD1, ZNF721, CHST2, TMEM17, THEM4, SLC23A1, NAA80, CCDC196,
MTHFSD, ITGB4, SLX4IP, SFRP2, NDRG4, TGFBR1, TMEM167B, BET1, RND1, LGALS3, MOB1B, SUMF2, COA7, THUMPD2, CAPN6, F13A1, MMP11, FZD7, AMZ2, PIGA, KBTBD11, HDHD5, FHL1, C8orf88, SLC25A25,
LMBRD2, EIF2AK3, MED4, MPV17L, USP48, GNB5, CENPVL3, ARID5B, ABHD10, DPPA4, RPL12, GALNT12, SYNGR2, ORAI2
